# ATP8B3

Organism: Homo sapiens
Source: Harmonizome dataset CM4AI KOLF21J CRISPRi Gene Perturbation Atlas
Set type: gene perturbation
Association: gene-gene perturbation associations by differential expression of gene A following perturbation of gene B
Measurement: gene expression by RNA-seq

ATPase, aminophospholipid transporter, class I, type 8B, member 3. The protein encoded by this gene belongs to the family of P-type cation transport ATPases, and to the subfamily of aminophospholipid-transporting ATPases. The aminophospholipid translocases transport phosphatidylserine and phosphatidylethanolamine from one side of a bilayer to the other. This gene encodes member 3 of phospholipid-transporting ATPase 8B; other members of this protein family are located on chromosomes 1, 15 and 18. Alternatively spliced transcript variants encoding different isoforms have been found for this gene. [provided by RefSeq, Apr 2012] (NCBI Entrez Gene Database, 148229)

Increased expression (221):
PDE9A SRL SRSF2 STKLD1 LURAP1L LILRA4 FGF22 FGD3 FAM167A WDR87 SACK1H TBX22 FPR1 SPDYE6 ITK REXO1 MBD1 TMIE GGT5 ACOT1 IL12RB1 RS1 DDX43 ISM2 GNLY
HEATR9 TRIM72 ROBO2 HAS2 GUCY2D RPL3L GMFG LRRC10B CD68 FAM229B NUDT18 LYNX1 SPINT3 GPR26 CX3CL1 PRELP TRIM15 MUC6 PDYN PKD1L1 TNFSF15 AADACL3 COL16A1 LILRB4 LONRF2
THPO OR56B2 LOC122539214 CPHXL2 TTLL13 GPAT3 ALDOB CLDN14 AANAT CAPN9 ADGRG3 FAM90A12 GUCY1A1 CCDC198 SPACA9 ZC3H11C TBC1D3I EXOC1L PRRT1B CFAP97D2 H4C12 IHO1 MEIOSIN H4C13 FNDC11
UNC5CL RHCG STARD8 BARX1 GRHPR PRR18 L2HGDH CFAP45 PRRT3 TBX6 CCDC92 BBS5 TAS1R1 LRRC72 GATA3 C1QTNF9B TMPRSS7 KLB ACSL6 ADRB1 ZNF608 CEP85 OR52E4 ARMCX5-GPRASP2 ABO
GAPDHS PSORS1C2 OTC ETNPPL CXCR2 TBC1D10C WFDC1 F2RL3 CCDC27 PCDHGA2 ZC3HC1 TEKT3 SRCAP RGSL1 LCT BCKDK TBC1D28 KPNA2 SERPIND1 SMYD1 CASS4 TMEM132E ARHGAP20 LRPAP1 LCNL1
COL17A1 CCDC73 LDLRAD2 TSPAN16 GPR150 MEPE KCP PPP1R27 ZNF835 SRD5A2 MZB1 ART1 ORM2 DCD PENK THBD MYLK2 KLK13 KLK6 C6orf132 C8G KCNV1 ABCB1 ZGLP1 GPR61
CHST5 SPX GYS2 GPRC5A PADI1 SLX1B NOLC1 RGPD5 FAM216B SESTD1 OXER1 TPPP CNDP1 PCDHGA12 TGM2 SOST GRM6 VIPR1 KIF19 KIF12 ACTR5 PTPN7 ASAH2 ZNF404 CD80
CD8B CLPSL1 TLCD1 MMP3 SLC35B2 TSKS LGR5 SYTL4 LY6G5C CD8A SCT ATP13A1 TP53BP2 CHKA INTS5 ADGRG5 L3MBTL2 FDPS SSH1 RAB8B SELENOI FKBP4 NDUFS7 RAD21 PCDH10
APOC1 GGNBP2 GARIN2 AGMO PSMB1 DPP6 TXNDC16 HDHD3 MAPKBP1 SLC7A6OS RPL41 EXOSC8 RAB3B ERAP1 UPRT NDST1 ARHGAP35 MRPL23 ST3GAL6 REXO4 FLII

Decreased expression (124):
ATRAID, DCAF12L1, TRIQK, QRICH2, BAIAP2L2, CDH11, GTF2IRD2B, TMPRSS11E, KLHL32, ALDH1L1, ELN, ARFGEF3, ZSCAN23, PIEZO2, VPS36, ASB18, NDUFAF3, RAB3A, FAM156A, REPS2, C1QTNF3, SPDYE16, NFKBIE, ZSCAN31, GPX2,
USP4, ACAP3, H3C1, GUCY1B1, UQCC6, ART3, ZC3H12A, CDCA7, ZNF460, C2, ID4, SLC60A2, BST1, DDRGK1, NFATC2, TYW3, B4GALT1, NAA16, MSS51, VARS2, TXK, MAT1A, ACKR4, CA10, GTF2F1,
CNN2, NOC3L, ITM2B, GSTP1, LTV1, ELMOD2, SHISA9, SRP9, TPD52L2, RASSF2, COPS3, CNTFR, PXDC1, PGRMC2, KLK14, MUC16, COX6B2, KCNG2, TEX19, RNF128, P2RX3, ARHGAP9, FAIM, L3MBTL4, MARCHF9,
ART4, UPK1B, SEPTIN7, PBLD, CCNI2, IFI35, FKBP2, DUSP7, STMN1, SERF1A, GTF2IRD2, BCL2L10, ZNF436, IZUMO4, SLITRK4, MANSC4, CACNA2D4, PHKG1, OTOGL, FGF8, SAPCD1, GTPBP1, GNRH1, CRYGB, ZNF154,
RASSF6, RTP1, SERTM1, ZFP90, DCLK3, LOC102724877, UPK3B, AGTR1, TMPRSS11D, CYP2A13, RSPH6A, C1orf116, XK, ANGPT4, DRD4, CELF5, G3BP2, TCHP, DLG2, MSH5, TTC13, OTOG, ZNF34, KLF11
